Gene set: A549 BUSULFAN 1ΜM 24H
Species: Homo sapiens
Database: Enrichr library Sciplex Drug Perturbation Signatures 2025
Set type: genes differentially expressed after treatment with a drug or compound
Resource: https://jaspar.elixir.no/

Up-regulated or higher (497):
WWOX NDUFS4 CLIC4 COQ10B POLK UGGT2 FNBP1L SLC38A10 BRI3BP SETX ARMCX5-GPRASP2 ALDH1A1 ZNF281 RTN4 NDUFAB1 ANXA1 PPP1R12A S100A6 CEBPZ BTBD1 HNRNPA2B1 XPO6 HSP90AB1 COX4I1 NOMO1
DCTN1 SENP5 TSKU ATP8B1 ZFC3H1 DHX29 MTDH BRD4 MRPL12 COX6A1 PHPT1 ERBIN LMNA ACLY KIF18A POTEF GLS2 CENPF WDFY3 VPS13C PTMA TACC1 RPL37A TBC1D4 ELF3
LARS1 GDAP2 TTLL10 POLR3A RPL39 ENC1 KDELR1 CARMIL1 SLC2A1 PTER PABPC1 GCLM IMMP2L TPRG1 KRT18 PTPRK ZBTB44 UACA PDZD8 RABEPK EXOC5 CSNK2A2 EPRS1 ENO1 HSPD1
PRICKLE2 CDK5RAP1 HDAC4 ITPRID2 RBM47 GCC2 FAF1 MTMR12 ALDH3A2 NEDD8 KNTC1 FOXRED2 NCAPD2 UGGT1 SLC1A5 TMTC3 SHCBP1 PHGDH NUDC AREG ANXA11 NR2F6 CALU MYO5C DST
FLNB TMEM87A SACS ATP2B1 CADM1 PSPC1 AGO2 TUBB CCT3 TAF1B TPST1 ASAP1 RPS16 MCM4 KATNBL1 ATAD2 PTOV1 STK32B SLC7A5 LOC112694756 PKM CEP89 ACTN4 MPG DFFA
NRP2 IWS1 TRAM1 ERBB2 MAP4 ANKRD18B PIEZO1 RBL1 ELF2 CBX5 TBC1D5 HERC2 DNM2 NOL8 LRP5 LGALS3BP XPOT SNX7 LTA4H AHNAK2 DNAJC1 ANKFY1 SLC9A1 PRKAR1B DPYSL2
UBR4 HDGFL3 UBL5 SLC19A1 NRP1 KIAA1671 DDOST FBXW7 GXYLT1 KIF5B ANP32E CLSPN AGO3 PFKP UBE2R2 CPSF3 PSMD11 SRRM1 ECT2 RPLP2 EPDR1 NUP160 GABRB3 TMBIM6 MCM8
AFG2A HIPK2 CALM2 HSP90AA1 SNTB2 TAF3 MTREX UTP20 MYLK SLC3A2 AP2A1 EIF3I PSMB6 MYADM BAZ2B ITGB5 UBE2E1 KIF21A UBL4A MOK PSME3IP1 PLP2 SLC41A2 UVRAG CNKSR3
MUSK ABTB3 NAB1 CEP57L1 RANBP17 FLNA FSTL4 GRINA NUP155 LCLAT1 SEL1L KDM5C FBXL17 PLEKHA7 SRSF2 MEGF9 TSPAN14 SP3 MTHFD1L MRPL48 PFN1 MYH9 PSMC4 TNFRSF10A FBXO11
ADAR DHRS7B ERP44 IPO7 KDM2A FANCM PRRC2B ARHGEF26 IPO8 DLGAP5 JAK1 KRIT1 NONO SLC31A1 XRCC5 KPNA3 RAD21 COG5 FLOT1 NR6A1 ANKLE2 PBK RBBP5 INVS POLR2L
SLIT3 MALT1 CAMKMT CPEB2 MAP2K4 LMAN1 TEAD1 ZFHX3 CLIP1 CHCHD10 PLPP1 FADS2 SLC52A2 NUP205 POLA1 DGKH HNRNPAB UBE2Z CCND3 LLGL2 PHF14 HNRNPD AKR1C1 RPL27A USP34
TMEM41B PAICS FLVCR1 CNOT4 RNF111 PSMD14 SUMO2 SREBF1 POLR2I COP1 SEC62 CCND1 ZHX3 ARGLU1 ANAPC1 MYO1B GNB5 CD151 TBCB KRT8 NOP56 UBTF PPP2R5C NDUFS1 IFNGR2
TRIP4 CAPNS1 TMED3 PHF6 DNAJC13 ADI1 CTNNBL1 ABHD2 DNAJB14 NAA50 CCDC47 NFIB PACS2 KIF20B CLCN3 KIF4A SERINC3 CSDE1 JKAMP PANK3 KPNB1 POGZ AKR1C3 DLG5 JMJD8
EIF2S3 CDC42BPA MEIS2 TOMM20 TPGS2 ZNF277 CRAT PARVB XPR1 TESC PROC AREL1 PDE3A DLG1 CDC27 ZC3H13 ARCN1 PIF1 SEC23IP NRCAM MRPS31 KIDINS220 SNX9 S100A10 NPM1
TOP2A CD44 SNRPB LRRC23 SLC30A9 OXNAD1 OAZ1 SYTL2 BICD2 PLEC CNIH1 TCERG1 HP1BP3 FMNL2 AKR1C2 PCYOX1 CD81 RAN TPX2 ATL2 UBE2G1 FTL PRRC2C NUCB1 EIF4EBP1
VCP PATJ ASPM REST HARS1 MAD1L1 LCORL GNA11 PBRM1 DENND1B ARFIP1 LIMS1 SSH1 CALM1 HSPA4 DENR IPO9 GJD3 CENPE HAUS2 TOR1AIP2 TBK1 NCAPH ATXN1 MBNL1
TUFM PLPP2 GAPDH MRTFB MTCH2 RSRC1 ASPH ZNF638 XRCC6 DHRS3 CDK5RAP2 CCDC125 WDR43 RANBP2 KIAA2013 PLCE1 SACK1D CHD9 PDE4D MED29 IRAK1 H2AZ1 TRIP11 PRPF38B SPINT2
INTS7 CAPN7 SET LCOR SRBD1 CNOT1 UBA2 TUBB4B AVL9 HSD17B12 TRMU RPS6 PPP6R3 SLC25A40 JTB RPS17 AP1G1 TBX18 STAG2 DSPP RNF216 RAB3GAP1 SOCS4 SRGAP2 BBX
MED15 CXXC1 RBM25 PPP2R1A TRIM24 FKBP1A MAP7 TPI1 PSMD1 EGFR DPP9 TSC22D1 MPRIP NAE1 RBBP6 ETV5 NUFIP2 ACTR3 TSEN34 DHX30 LPP SEPTIN7 TFB1M SUZ12 NR3C1
POLD2 MKI67 MAP2K2 YWHAB MED27 RPL28 ARL6IP1 UBC KIF14 AKR1B10 ATP5MK RRP36 PSMD5 NEDD4 SNRNP70 PNPT1 MGME1 PA2G4 MYO9A TOP2B RPL5 PLOD1

Down-regulated or lower (500):
AAGAB, ABCB7, ABCC1, ABCC2, ABCC3, ABCC4, ABCC5, ABL2, ABTB2, ACACA, ACBD3, ACTN1, ADNP, AGAP1, AGFG1, AHNAK, AKAP1, AKAP12, AKAP13, AKAP9, AKT2, AKT3, AMBRA1, ANK3, ANKRD11,
ANKRD27, ANKRD44, ANKRD52, ANTXR1, ANXA2, ANXA4, AOPEP, AP2A2, APBB2, APPBP2, ARF1, ARFGEF2, ARHGAP26, ARHGAP32, ARHGAP5, ARHGEF2, ARHGEF28, ARIH1, ARL15, ARRB1, ARSD, ASH1L, ATP1B3, ATRAID, ATXN10,
ATXN7L1, AUTS2, AVPI1, BCAS3, BIRC6, BLVRB, BMERB1, BPTF, BRIP1, BSG, C1RL, CA12, CACNA1D, CACUL1, CALCOCO2, CALR, CAMK1D, CBFA2T2, CCDC88A, CCDC91, CCSER2, CD55, CD9, CDC42SE2, CENPP,
CEP350, CERS6, CFH, CFLAR, CHCHD3, CKAP5, CLASP1, CLEC16A, CLSTN1, CLU, CLYBL, CNKSR2, CNOT10, CNTN1, CNTNAP3B, COL26A1, COL5A2, COPE, CORIN, CPEB4, CPNE4, CPT1A, CREB1, CREBBP, CRIM1,
CRTC3, CSGALNACT1, CTDSPL, CTNNA1, CTPS2, CTSD, CYP24A1, DCAF6, DCTN6, DENND1A, DENND5B, DGKD, DIAPH1, DIP2B, DNM1, DOCK1, DOCK4, DPM1, DPP8, DSG2, DSTN, DTL, DTNB, E2F3, EFNA5,
EFTUD2, EGLN1, EHBP1, EIF3A, EIF3H, ELL2, EML4, EPB41L1, EPC1, ERC1, ERC2, ERCC6L2, ESYT2, ETFA, EVA1C, EXOC4, EXOC6B, EYA4, FAF2, FAM107B, FAM222B, FANCL, FBXO17, FCHSD2, FER,
FGA, FGB, FGG, FHIT, FILIP1, FN1, FNDC3B, FOSL1, FOSL2, FUCA2, GAB2, GALM, GALNT11, GARRE1, GDI2, GFPT1, GLIS3, GLYR1, GMDS, GOLPH3L, GON4L, GORASP2, GOSR1, GPC6, GPCPD1,
GPR135, GPRC5A, GPRIN3, GPX2, GRAMD1A, GULP1, HDGF, HDLBP, HEATR5A, HECW1, HELZ, HERC4, HGSNAT, HIBCH, HIF1A, HMBOX1, HNRNPC, HSPG2, IARS2, ICE2, IGBP1, IGF1R, IGF2BP2, IGFBP4, IKBIP,
IL18, IL1R1, IMMT, INPP4A, INPP4B, IRS2, IST1, ITGA2, ITGA3, ITGB1, ITSN2, JMJD1C, JUP, KANSL1, KDM5B, KHDC4, KIAA0232, KLF12, KLF5, KLHDC10, KLHL24, KPNA2, KRT81, KYNU, LAMC1,
LARP4, LDLR, LETMD1, LGALS8, LIN9, LPGAT1, LRBA, LRIF1, LRMDA, LRPPRC, LRRFIP1, LSM14A, LTBP1, MACROD2, MAML3, MAP3K14, MAP4K3, MBTD1, MCM9, MCPH1, MCU, MDFIC, MED13, MED13L, MEF2D,
METTL15, METTL16, MIER1, MLLT3, MLPH, MRPL13, MTMR9, MTUS1, MUC5B, MYO19, MYO1E, MYO5A, MYOF, NAT10, NBAS, NCAPG2, NCOA1, NCOA6, NCOA7, NCOR1, NCOR2, NDFIP1, NFAT5, NLK, NPAS2,
NRDC, NRG1, NSMCE2, NTN4, NUBPL, NUDT19, NUMB, NUP88, OGA, OLA1, ORC5, OTUD5, P3H2, P4HA1, P4HB, PAK4, PAN3, PAPPA, PARD3, PARN, PBX1, PCCA, PCDH9, PCGF5, PDE10A,
PDE7B, PDIA4, PDS5A, PEX14, PGRMC2, PHC3, PICALM, PKN2, PKP4, PLA2G4A, PLAUR, PLCB4, PLD3, PLEKHA6, PLEKHH2, PLIN3, PLIN4, PM20D1, PMS1, PNISR, PPP1R12B, PPP1R9A, PPP2R5E, PPP4R3A, PRDX1,
PRKCA, PRKCE, PRKCSH, PRKD1, PSD3, PSMD8, PSME4, PTAR1, PTGR1, PTGS2, PTK2, PTPN2, PTPN4, PTPRJ, PTPRM, PTPRS, PTRH2, R3HDM2, RAB3B, RAB3GAP2, RAB5A, RABGAP1L, RAD51B, RALGAPA2, RAP1B,
RARRES1, RASA2, RASSF3, RBFOX3, RBM39, RBM6, RBMS1, RBPMS, RC3H2, RERE, REV3L, RHOBTB1, RHOT1, RHPN2, RIC8B, RIN2, RIOK3, RNF13, RNF19A, RNF38, RNF43, ROCK1, RPH3AL, RPL12, RPL13A,
RPL18, RPL23A, RPL29, RPL6, RPN1, RPS11, RPS15A, RPS5, RPTOR, RUSF1, SBF2, SCAF11, SCFD1, SDC1, SDCCAG8, SEPTIN6, SFXN5, SH3D19, SH3RF1, SHANK2, SHLD1, SHLD2, SIK3, SINHCAF, SIPA1L3,
SLC20A2, SLC25A12, SLC25A21, SLC7A11, SMAD2, SMAD3, SMAD6, SMARCC1, SMG6, SNRNP200, SNX25, SNX29, SPAG9, SPATS2L, SQSTM1, STAT3, STAT5B, STAU1, STK24, STOX2, SYNE2, TACC2, TADA2A, TAF15, TANK,
TAOK3, TATDN1, TBC1D15, TBC1D17, TBC1D22A, TCF12, TCF7L2, TCP11L1, TDRD3, TET3, TFPI, TGM2, TGOLN2, THSD4, THSD7A, TLK2, TMC5, TMCC1, TMEM120B, TMEM192, TMEM245, TMSB10, TMTC2, TNFRSF1A, TNRC18,
TNS3, TOM1L1, TP53BP2, TPM1, TRAK1, TRAPPC9, TRIO, TRPM7, TTC19, TTC28, TXNRD1, TYW1, TYW1B, UBAP2, UBE2E2, UBE2K, UBE2L3, UBE2O, UBR5, UBTD2, UGCG, UNK, USP9X, UTP6, VDAC1,
VPS29, WDFY2, WDR59, WIPF1, WIPF2, WIPI2, WRN, WWC1, XIAP, YAP1, YIPF4, YME1L1, YWHAQ, ZBTB20, ZBTB38, ZBTB4, ZDHHC17, ZMYM2, ZMYND8, ZNF292, ZNF532, ZNF592, ZNF652, ZNRF3, ZZZ3
